Hydroxyamphetamine
Homo sapiens, Enrichr library LINCS L1000 Chem Pert Consensus Sigs

Set type: genes differentially expressed after treatment with a drug or compound
Resource: https://maayanlab.cloud/sigcom-lincs/#/Download

Up-regulated or higher (247):
ABHD10, ACKR3, ACSL5, ACTC1, ADGRG2, ADGRG6, ADH5, AGA, AGTR1, AKAP7, AKR1C2, ANGEL2, ANKMY2, APOB, APOBEC3G, ARB2A, ARFIP1, ARG2, ARMCX6, ARNT2, ASCC3, ATF5, ATG3, ATMIN, ATP1A2,
AURKA, BAG3, BAZ2B, BCHE, BET1, C1R, C1S, C2CD5, CAMSAP2, CASP1, CBLB, CBX3, CCL5, CCNB2, CD69, CDC42EP3, CDKN2C, CETN3, CFB, CFH, CHAC1, CHEK2, CKS1B, CLEC2B, CLEC3B,
CLGN, COA3, COL3A1, CPB1, CRABP2, CSRP2, CSTA, CSTF2T, CXCL12, CXCL13, CXCL14, CXCL6, CYP1B1, CYP39A1, DACH1, DCLK1, DCN, DKK1, DNAJA3, DNAJB1, DNAJB14, DNAJC12, DNAJC15, DPYD, ECM1,
EIF4E, ELOVL6, ENPP4, ERLIN1, EXT1, FAM169A, FBLN1, FBXO7, FEZ1, FOXM1, FTH1, FUT1, FZD10, FZD7, GAD1, GALC, GMPR, GNAL, GNG11, GOLPH3L, GSAP, GTPBP8, GYG1, GZMA, GZMB,
GZMK, HAX1, HBB, HBD, HMGB2, HMGN3, HMGN4, HSPA1A, HSPB8, IFI35, IGFBP1, IGFBP6, IL1RN, IMPACT, INHBE, INTS6, ISL1, JCHAIN, KAT2B, KLF11, KLHDC2, KLRF1, KRT13, KRT14, KRT5,
KYNU, LAPTM4B, LCN2, LEPR, LPAR1, LUM, LXN, MAF, MANSC1, MAOB, MB, MED7, MEIS2, MET, METTL4, MGMT, MGST2, MLPH, MME, MMP1, MOCS2, MYBL1, MYO1F, NAV2, NAV3,
NCOA2, NDC80, NFU1, NIT2, NSL1, NUP37, OLFM4, PARL, PARN, PBLD, PBX1, PCP4, PDGFC, PDZRN4, PIGK, PIR, PLA1A, PLEKHA5, PLK2, PLXNC1, POLB, PPBP, PPM1H, PRAME, PRKACB,
PSRC1, PTP4A2, PTTG1, PVALB, PYROXD1, QPRT, RAB29, RACGAP1, RBPMS, RCAN2, RCN1, REG3A, RHOBTB3, RIPOR2, RNF187, ROBO1, RPIA, RPP30, RTN1, S100A12, S100A13, S100A8, S100A9, S100PBP, SCGB2A2,
SEMA4C, SERPINB6, SHOX2, SIX2, SLC15A2, SLC35A5, SMARCA2, SMPDL3A, SNAI2, SNAPC5, SNCA, SNX6, SPOCK1, SRD5A1, STAMBP, STATH, STEAP1, STK10, STK39, STX8, SUPV3L1, SYNM, TAGLN, TAX1BP3, TDO2,
TES, TFAP2A, TFPI, THYN1, TMEM35A, TNFRSF11B, TRAPPC3, TRMT1L, TSPAN13, TXNDC15, UFM1, VCAM1, VPS45, WFDC1, XCL1, ZBED8, ZBTB20, ZFAND6, ZIC1, ZNF329, ZNF532, ZWINT

Down-regulated or lower (248):
ACTN1, ACTN4, ADAM15, ADORA2B, AHCY, AHNAK2, AK4, AKAP12, ALDH18A1, ANXA3, APH1A, ARHGAP32, ARID5B, ASAP1, ASL, ASPH, ASPN, ASRGL1, ATF3, AZIN1, B3GNT2, BHLHE41, BIK, BOP1, C2CD2L,
CA2, CANX, CBX6, CCL2, CCN2, CD55, CD9, CD99, CDC37, CDC50A, CDKN1A, CEBPA, CFAP298, CHIC2, CLIC4, COL10A1, CORO1C, CSGALNACT1, CSTB, CTNNB1, CTSD, CTSZ, CXADR, CYP46A1, DAPK1,
DDX21, DDX3X, DHCR24, DHCR7, DHRS9, DLST, DOK5, DSTN, DTX4, DUSP1, EDN1, EFNA1, EGR1, EIF2S3, EIF5A, ELANE, ELAVL1, EMP1, EPPK1, EZR, F2RL1, FAR2, FASN, FCHO1, FDX1,
FGFR3, FHL2, FKBP5, FLNA, FLNB, FNDC3B, FOLR1, FOXG1, GAB2, GDE1, GNAS, GPC1, GPRC5A, GSN, GSTM2, GSTP1, HBEGF, HEBP2, HLA-B, HMGA1, HMGCS1, HNRNPL, ID4, IDH2, IER3,
IFT57, IGFBP3, INAVA, INHBA, INHBB, IPO7, IRS2, ITGA6, ITGB3, ITM2C, JAG1, KAT6A, KCTD5, KLF4, KLF6, KLK10, KRT7, KTN1, LAPTM5, LDLR, LGALS4, LIF, LRIG1, LRRC41, LRRFIP1,
LSR, MAB21L2, MAFF, MAFG, MBD2, MGAT4B, MLXIP, MMP11, MOAP1, MPO, MRPS12, MYB, MYBL2, MYC, MYH9, MYO5C, NEDD9, NOLC1, NOP56, NPIPB3, OXA1L, P4HB, PALLD, PDE8A, PDIA5,
PEG10, PEG3, PER1, PER2, PIEZO1, PLAU, PLEC, PLIN3, PLK3, PLXNB1, PMEPA1, PNMA2, PNMA8A, POLR1C, POLR2L, PRKCD, PRKD2, PRKDC, PRNP, PRSS3, PSAP, PSMD11, PTPRE, RAB11FIP1, RAC2,
RAD9A, RASGRP1, RBBP4, RBMS1, RELB, RGCC, RGS10, RIOK3, RPL36, RPS26, RPS6KA1, RRP12, RRS1, S100A10, SCG2, SCRIB, SDC2, SELENOP, SEMA3B, SERINC5, SERPINA1, SERPINE1, SFRP1, SFTPA2, SFTPC,
SFTPD, SH3BP5, SIK1, SIRPA, SLC1A3, SLC39A4, SMOX, SOX4, SPARC, SPATA2L, SPON1, SPP1, SPTBN1, SQLE, SRSF1, SRSF10, STAT3, STX1A, SYNGR2, SYNJ2, TACSTD2, TAGLN2, TCF7, TESC, THEMIS2,
TKT, TMEM123, TMEM135, TNFRSF12A, TOMM22, TPM4, TRAM1, TUBB2A, TXN, UBE2G2, UBE2H, UBXN7, UGP2, WWTR1, YBX3, YIPF5, YWHAB, YWHAH, ZDHHC11, ZFP36, ZFP36L2, ZNF207, ZNF430
